Organism: Homo sapiens
Source: Enrichr library Sciplex Drug Perturbation Signatures 2025
Set type: genes differentially expressed after treatment with a drug or compound
Resource: https://jaspar.elixir.no/

Up-regulated or higher (499):
NFAT5, EMSY, GRHL2, OGDH, PAIP2, ARHGAP5, AGPAT3, ABCD3, PPM1D, GLCCI1, ALS2, WAC, LUC7L, HSPB1, COX5B, ARID1B, ATL2, VPS8, STK24, RBM41, ARMC9, USP34, PDE4D, NEDD9, BRD2,
MPG, SLC17A5, NPNT, MNAT1, NAA25, WDR73, UGDH, OPHN1, KTN1, GYS1, DNAJC5, PUF60, LURAP1L, PPT1, RAD23B, TP53INP1, CD2AP, JAK1, SF3B2, LARP1B, TBK1, GREB1L, ATXN1, TMEM64, PDCD4,
PANK3, WWP1, ARID5B, PIK3C2A, NRIP1, USP54, PHF21A, BRF1, IGFBP5, TNFRSF11B, FNDC10, USP32, PTPRK, PGPEP1, SULF2, LYPD6B, ZNF43, PAPOLA, FAM110B, NFIB, KHDRBS1, BIRC6, CENPB, GNAS, ZDHHC20,
AHNAK, ADAMTS19, UPF3B, ZRANB3, SORT1, SMARCD2, KRT19, PACS1, PDZRN3, RABGAP1L, IREB2, TULP4, POMP, CTNNA3, TSGA10, CHFR, SREBF2, CASTOR2, WWC3, STARD13, CARM1, GCLC, DDHD1, ATXN2, IP6K2,
CAMKMT, COL4A5, PKN2, CRCP, TJP1, ARFGEF1, EEIG2, GOLM2, MIDEAS, NCOA3, FERMT2, SLC38A1, NDUFS5, SS18L1, BOD1L1, NR6A1, OXR1, DNAJB6, RAB1A, TFF3, PPP1R15B, PHKB, BAZ2A, PHACTR4, KDM4A,
RALGPS1, ZSWIM6, N4BP2L2, DMWD, MDGA2, USP4, ZNF254, MSI2, IVD, USP47, DHCR7, OSBPL9, ARL15, DIP2C, CD9, PPM1L, SUFU, CNKSR3, ALCAM, FBXO28, PRKD2, ITGB5, OSBPL1A, TANC2, UBP1,
USP15, GTF2IRD1, MED13L, PSMB7, SETD5, LGALS12, RPN2, CLU, DCPH1, GINM1, HPCAL1, HS2ST1, ARHGAP29, GPATCH2, BASP1, SPTSSB, DNASE1, TOR1AIP2, CD151, SPTAN1, CDC42BPB, EZR, UBE2E2, MDM2, CCDC170,
ATG14, RNF38, SNX29, EHBP1, MTMR14, RERE, PTPRG, KLHL5, PIGU, ANXA2, TMTC2, TSG101, SCFD1, CNOT6, TNFRSF10B, KRTAP11-1, ZCCHC7, SLC39A10, ANKS1B, RPS15, RPL18, DTNB, CCND1, PCDHB16, ATP6V1A,
VRK2, STARD10, TRIP12, BCL2L11, ADGRV1, SLC30A6, H2BC8, FLNB, TSC2, NEK8, DDAH1, DST, CHPF, ECD, RBBP8, FAM13B, TTC6, INPP4B, RAB14, VAV3, OSGIN2, TARS2, GOLPH3, YWHAZ, MYL12B,
SENP2, RAB9A, SIPA1L1, PDXK, NEMF, PPP2R5E, CCDC7, SGSM2, LHPP, HACD3, THSD4, COMMD1, COP1, SERPINE1, SLC25A24, KIDINS220, JARID2, HEATR5A, R3HDM2, SUCO, IRS1, R3HDM1, DCBLD2, CBFA2T2, RABEP1,
FIGN, PTGR1, EXOC5, CYTH1, VPS9D1, SLC30A5, ARPC1B, CALU, CHSY1, EML5, RRAS2, HSPA8, YAP1, BCL2L1, PLCXD3, SMG5, TRIM33, TRPS1, GPC6, UBE2J1, KMT2A, RNASE12, PLCB1, RND3, IER3,
ITPRID2, MKNK1, IRF2BPL, COX6C, NXNL2, CREG1, PRKCI, TNRC6C, COPB2, STAM2, DIAPH2, ATXN7L1, PLXNB2, UACA, EPHA4, ATF7IP2, SMARCB1, NRCAM, ZNF2, PALLD, PSMG2, M6PR, ATP13A3, ERMP1, MECOM,
ERBB4, MALRD1, CSNK1A1, BMPR1A, FTH1, GLCE, ANKRD17, CTNNA1, TOB1, BOLA1, DUSP16, GALNS, ZC3H8, ELOF1, LAMTOR1, H2AC6, CPA6, UNK, GOLGB1, KIF21A, DDX23, LMBR1, TPD52, SFXN5, UBL4A,
UBE2D2, EIF3A, TEX14, TAF13, RBMS1, ZMYND11, MIB1, KRIT1, LGALS3, CUEDC1, LRP1B, NME4, FAM193A, MDM4, MAPKAPK2, DSPP, TMEM132A, GLG1, DLG5, USF2, AP3B1, ECT2, DOP1B, HOOK2, ABCA3,
BCKDHB, ARIH1, PHKG2, WASL, MOB3A, STRN3, CFDP1, RREB1, APBB2, LARGE1, GAN, PTMS, SESN2, FAM120B, INTS3, ECPAS, MACROD2, UPK2, ZMYM2, RDX, NGLY1, UBE2B, TOR1B, TUBGCP2, SLC24A3,
LLGL2, METTL16, MARK3, SGMS1, CKAP4, PLK2, TOM1L2, DNM1L, SIK3, ARID2, GPR137C, PHF14, CTNND2, YWHAB, MLPH, SLC25A29, ZNF516, STX12, PRKAG2, TUSC3, SLC39A6, STXBP5, ESR1, TNRC18, RGS6,
FARP2, ELP2, ARHGAP24, GPRC5A, CTDSPL2, NF1, CERS4, UBE2H, TMEM135, N4BP1, UBQLN1, SUSD6, KIAA1958, CMIP, PLEKHA5, BAIAP2, H2BC5, ZZEF1, DGKD, KPNA1, SETX, OSBP, EIF3B, RALGAPA1, MARK4,
KRT8, WIPF1, SEMA5A, CLPTM1, FAM174C, ARL6IP1, BCAR3, HACD2, ZC3H13, LCORL, OTUB1, CASZ1, CHD3, LETM1, DNMBP, CEP350, BCAS4, LYPLA1, SH3YL1, COG5, UST, CHD6, CDPF1, PDE8A, PKM,
ZHX3, SSH2, TMEM184B, RC3H2, RTF1, STT3B, B4GALT1, PRCC, CSDE1, RASSF3, GIGYF2, RIC1, ROBO1, CDC25C, ATOSA, SLC25A1, KIF16B, UBAP2L, UBR4, SMURF2, CAB39L, SEC14L1, BABAM2, PLCB4, SLMAP,
TMED4, AOC1, PATJ, SARS2, KHDC4, MYOF, LRRFIP1, VAPB, MTSS1, QRICH1, ERBIN, SEPTIN11, TMEM131, TMEM87B, MSL2, PTK2, CLIC4, CALM1, NBEA, TRIM37, RAPH1, ZC3H4, NEBL, DCLK1

Down-regulated or lower (499):
RBM4, RPL29, TRIM28, RAD51B, CTCF, POTEF, ELF2, EPB41L5, H1-10, SPTLC2, PIP4K2A, NVL, PCLO, MAP7, CCDC125, PTMA, ANAPC11, ZNF398, DNASE2, PRKCE, TCERG1, STIL, PPP1R7, HNRNPA1, PBX1,
SYTL2, AGAP1, RBM47, ISG15, RPL12, BRCA2, RFX7, SRGAP1, NOP58, GLO1, PCED1B, CADM1, UBC, USP37, HELZ2, USP8, RNF115, USP11, YWHAE, UPF2, HEATR6, LDAH, HLCS, FREM2, NMD3,
RPL3, CD81, PITPNC1, PPIF, TAF1B, ATP5MG, SERPINA2, RPL21, RNF216, PUM2, MTHFD1, ACTG1, G2E3, GSE1, KRT18, JPT1, WDR43, RNF130, NR2F2, WDHD1, VMP1, TMSB10, WARS1, CUX1, PDXDC1,
CHEK2, EMP2, AOPEP, RBFOX2, PPFIBP1, RNF213, NPM1, PCSK6, BAZ1A, SCAPER, ACBD6, XPO1, ENOSF1, CFAP44, NUFIP2, MKI67, SIPA1L3, MUC1, RPL23A, RPS29, AKAP13, UBB, HNRNPR, RPL15, BTBD7,
PCBP2, TUBA1B, STC2, BAZ1B, RPL37A, DHX9, FGF13, RPL6, GPATCH8, PRPF40A, TP53, NTN1, PHB2, LNPEP, TNRC6B, NECAB1, MUC16, FANCM, TCEAL4, SMURF1, RPL38, MRPL13, VPS35L, TMEM164, CTTN,
ACTN1, SFPQ, HECTD1, PFN1, ITGB1, KDM3B, RNGTT, SRPK2, VKORC1L1, TET3, KDM4C, BRIP1, STX8, NCOA6, FANCA, RAB31, SIDT1, FLOT1, CDV3, BRI3BP, BRCA1, RBM33, CHD4, EEF2, TOX4,
RPS27A, TAX1BP1, PMS2, TBCD, RPSA, SOBP, WEE1, XRN2, PPDPF, PPP1CA, FLNA, GAPDH, NAALADL2, TENM3, IFITM3, RPS11, DCDC2, RPL28, RPL7A, HELLS, SERPINA3, OCIAD1, PSMA7, PRKCSH, CPT1A,
HIVEP3, SASH1, ILF3, FBXL18, RANBP17, IGF1R, DICER1, HECTD4, P4HB, PPM1G, SEPTIN6, KIF2A, ARID1A, PPP4R3B, RPS3, RPL4, GFPT1, ITGAV, FNDC3B, INTS1, MIPOL1, UBE2E1, EXOC6, EIF2AK2, MAZ,
ADAR, KYNU, PPP1R14B, UBA52, HNRNPU, RPS6KA3, ATP2B1, KCNK6, PUS1, TXN2, CANX, BLM, CCT7, KMT2C, ZNF652, SLC6A14, BUB1, DIP2B, ANP32B, CACNG4, PARP8, FUT8, ADAM10, TOP2A, KAT6B,
AREG, UGGT1, RPS25, RPS2, RPS9, SEC61A1, TAPBP, SLC6A4, SNX14, SLC7A2, CAMK1D, SETD1B, ADNP, THRB, PCCA, TMSB4X, LRBA, TCF25, FAM168B, EP400, SAE1, FBXL17, PTPN3, KPNB1, PRPF38B,
PTPRE, CELSR2, TSC22D1, RPL35, SRSF4, ATAD2, MAP3K20, SHANK2, LRP8, PACSIN2, DYNC1H1, N4BP2, NFATC2, AK1, LGALS3BP, CMC2, ZSWIM5, HNRNPF, XRN1, PUS7, UBE3C, EVL, KIF5B, ATP2B4, H3-3B,
ANKRD28, NOLC1, RPLP2, CELSR1, TPT1, MYO5A, CCNI, ATF5, CELF1, PARP14, PROC, CHD8, RPRD2, RPS8, UBE2D3, RBM23, WDR59, CA12, APP, E2F3, NUP62, COPA, PICALM, NAA15, HSP90AA1,
SIN3A, STAT1, IFI6, RPS14, WAPL, RSF1, COX6A1, SIL1, NFATC2IP, CDC42SE2, SLC7A1, RNF150, CHD7, NDUFS6, OGA, ITGB4, CEP78, ALG3, RPL13A, SKA2, CASP8AP2, ZFHX3, POFUT1, RPL32, SUMO2,
RABEPK, PPP1R10, MYB, UBAP2, ESYT1, TMEM120B, BCR, DDX46, UBTF, ATP5F1B, ANKFY1, PRRC2C, DCAF7, SAPCD2, GNPDA1, FRMD5, PSME1, TIAM1, SMYD3, MIS18BP1, METRN, DEK, TLK2, PTBP3, ESYT2,
MAP4, PPP2R5C, PREX1, RTN4, ARID4B, NR2C2, TTC19, TATDN1, CKAP5, APPBP2, MYO1E, BCL2, EXT1, RABL6, TUBB, ZER1, GALNT10, ABCB9, MAP4K3, FANCI, CLIP1, ZMYND8, HIPK2, XRCC6, TIAM2,
ATG4B, PKP4, TPI1, CLTC, RPL5, ABR, SACK1H, BLTP3B, CDKAL1, GMDS, RBBP6, TRIO, ACTN4, RPS5, SH3D19, AP1G1, PGRMC2, HSP90B1, COPB1, MAVS, CENPF, NPAS3, TMPO, EIF5B, RPLP1,
MYADM, MASTL, LATS2, EXOC4, SYNE2, RPS12, DAD1, ATP5MC1, EIF4B, GRB2, CENPP, SSR2, ASXL2, BTRC, PBX3, PSMD12, COA1, RBM10, BST2, TPR, PSMC5, HSPA9, GATAD2B, ATP9A, ZNF107,
IFI27, MTHFD1L, RPL36A, SERF2, RPL37, TOPBP1, TFF1, B2M, CNOT1, DDX42, LDLR, CERS6, HSPA5, FZR1, SCD, PCBD2, RPL31, GFRA1, FA2H, FOXP1, AGR2, HDLBP, ZNF217, SLC35E1, HMCN1,
RPS18, CDYL, GNA14, ARSG, RFWD3, MBTPS1, NUP205, GPBP1, WWOX, PIK3CB, TCF7L2, RPS23, BZW2, NUP210, DSCAM, PAWR, PDIA3, NPLOC4, SNRK, ALMS1, PIEZO1, MB21D2, KSR2, PRKDC, HSBP1,
RPS19, SEC11A, HEATR1, PDS5A, PLEC, UVRAG, HMGN1, SRRM2, RAB6A, RPS6, RPL10A, PPP3CA, ZKSCAN1, ASPM, CYBA, UIMC1, FMN1, UBE2Z, SCAI, PRRC2B, RPL30, SEMA3C, ATXN7, GOLGA2

Gene set: MCF7 AZ 960 100NM 24H
